Organism: Homo sapiens
Source: Enrichr library LINCS L1000 Chem Pert
Set type: genes differentially expressed after treatment with a drug or compound
Resource: https://clue.io/

Up-regulated or higher (21):
KIAA0753, GPD2, NT5C, MAGI1, AKAP10, CILP, OLFML2B, KIT, CALY, ASRGL1, CALCRL, ARPC3, TBC1D1, TIPARP, IGF2BP2, CLN3, BTD, CDC27, ACLY, ACBD3, GLO1

Down-regulated or lower (7):
- AGXT (alanine--glyoxylate aminotransferase)
- CRISP1 (cysteine rich secretory protein 1)
- CCDC33 (coiled-coil domain containing 33)
- CDC45 (cell division cycle 45)
- PLXNA1 (plexin A1)
- BABAM2 (BRISC and BRCA1 A complex member 2)
- ATG12 (autophagy related 12)

Set: CPC006 A375 6H-compound 10-10.0
